# P4HB

Organism: Homo sapiens
Source: Harmonizome dataset CM4AI KOLF21J CRISPRi Gene Perturbation Atlas
Set type: gene perturbation
Association: gene-gene perturbation associations by differential expression of gene A following perturbation of gene B
Measurement: gene expression by RNA-seq

prolyl 4-hydroxylase, beta polypeptide. This gene encodes the beta subunit of prolyl 4-hydroxylase, a highly abundant multifunctional enzyme that belongs to the protein disulfide isomerase family. When present as a tetramer consisting of two alpha and two beta subunits, this enzyme is involved in hydroxylation of prolyl residues in preprocollagen. This enzyme is also a disulfide isomerase containing two thioredoxin domains that catalyze the formation, breakage and rearrangement of disulfide bonds. Other known functions include its ability to act as a chaperone that inhibits aggregation of misfolded proteins in a concentration-dependent manner, its ability to bind thyroid hormone, its role in both the influx and efflux of S-nitrosothiol-bound nitric oxide, and its function as a subunit of the microsomal triglyceride transfer protein complex. [provided by RefSeq, Jul 2008] (NCBI Entrez Gene Database, 5034)

Increased expression (191):
CFI, TRIM62, IDI2, TNFRSF13B, CHRNA10, CALHM2, EPX, SLCO2B1, CHAD, PLA1A, CYS1, BTK, NR4A3, C11orf42, DMRT1, SPON2, BAIAP3, ARHGAP40, CNGB1, TTC22, MT2A, KRT3, CYP26A1, SLC26A9, SIX3,
SIX2, GPR52, GIP, SCGN, ZNF492, ENPP6, CST11, HLF, PLEKHG7, FOLR1, NPPC, SERPINA10, SFTPD, SDF2, OR2AJ1, ZNF324B, DCP1B, CPB2, GNPTG, GMNC, LARP6, SPRR1B, CIITA, TNNT3, OR2B6,
ABHD16B, GRXCR2, CLEC19A, C8orf48, SLC25A45, HBA1, LRG1, CRYGA, SPMIP8, C9orf43, PDF, CEACAM8, MYZAP, BBLN, BHLHE41, LEKR1, KL, NDP, ZAR1, EIF2S3B, ZNF593OS, RHEX, LY6L, GLYATL1B, SPDYE9,
JAML, PHB1, MMUT, ATP5IF1, LTB, CFAP52, LRP1B, CHRD, TNFRSF18, MAGEB3, MBD1, TLE6, RAB44, ACTL8, OR2A1, ULBP3, TACSTD2, LRRC70, VCX3B, PGA5, NFKBIA, LRRC3C, SAA4, PLB1, FAM186A,
ZAN, VPS4B, EDN3, MBP, CLEC4D, ALDH3B2, PCDHGA4, MUCL1, KISS1, PPP1R14D, PTPN20, KCNF1, DCAF7, PRM1, SUPT20HL1, EFCAB3, DQX1, ACTC1, NOX1, CYP2A6, CDHR5, EMX2, BSPH1, AMH, ELP5,
SERPINB2, ESPNL, CCNA1, MEPE, CNR1, LRRC24, LY6G6C, RAPGEF6, CAPSL, RGS1, ANKRD53, PTHLH, INTS12, B4GALNT2, CDH17, IP6K2, GPR62, FSD1L, MSMB, PPP1R3A, IRX1, NRGN, ZNF619, NLRP6, KCTD4,
TAS2R43, MAGED4B, TMPRSS13, LKAAEAR1, WFDC11, TSHZ1, RTP1, HES2, FGF8, PCDHGA11, IL23R, SNAI2, GPT, NDUFAF2, HSPB1, PLEKHS1, CEACAM16, TBPL2, GBA3, NTSR2, PCDHGB2, CCL25, PLA2G4D, ECM1, C9orf50,
PRRX1, SCN3A, ERICH3, MMEL1, MTHFR, TMEM263, IGFLR1, COL23A1, NAT14, RFC1, OSBPL7, SLC22A17, SLC26A3, F10, FST, DBNL

Decreased expression (91):
RBM11 RASL11B JAZF1 TMEM269 TTC39A IPCEF1 EHBP1 CCDC141 KDM6A ZSCAN20 FBXW9 HFM1 P4HB BOLA3 LYPD6 NRG4 ADK SEMA6A AFG1L DIP2B PHF14 ZSWIM1 DIS3L2 STAR APC2
TRIO JOSD2 NFE2L2 ATP6V1F ZBTB6 FER QSER1 MOK CPXM1 SVOPL DCTN6 C12orf56 CHSY3 XG LYG2 ZNF248 CAMK2G NIF3L1 THRB SLA JPH4 ERICH5 USE1 ANXA13 LRTM3
H3-7 EGFLAM ERVV-2 UBXN2B UBE2E2 ANGPT4 TANC1 S100G IL4I1 FAM178B GDPD3 DRD3 RSAD2 PRSS36 KYNU IFI6 NCCRP1 MMP21 SLC37A2 CCDC50 PRSS51 IGFBP7 GNAT2 PDE3A AGMAT
TCL1A CRB1 C6orf163 EPHX4 ZBTB42 SV2C SCPEP1 ANKRD9 ZFYVE9 SAAL1 LZTS2 FHOD1 OXCT2 STPG2 AIFM1 MKRN2OS
